K562 WHI-P154 10UM 24H
Homo sapiens, Enrichr library Sciplex Drug Perturbation Signatures 2025

Set type: genes differentially expressed after treatment with a drug or compound
Resource: https://jaspar.elixir.no/

Up-regulated or higher (498):
AARS1, ABCC1, ABHD2, ABHD3, ABO, ACACA, ACSL3, ACSM3, ACVR1, ADAR, ADD1, AGO3, AGPAT3, AKR1C1, ALDH3A1, AMFR, ANAPC10, ANKRD16, ANKRD28, ANP32A, AOPEP, AP1B1, APLP2, APOLD1, ARFGEF1,
ARHGAP24, ARHGAP28, ARHGEF2, ARID1A, ARID1B, ARID4B, ARL8B, ASCC1, ASNS, ATF5, ATF7IP2, ATG7, ATL2, ATP2A3, ATP6V1E2, ATXN7L1, AVL9, B2M, BCAS3, BCAT1, BCL2L1, BLM, BLVRB, BMPR1A, BORCS5,
BPTF, BRCA1, BRD4, BSG, BZW2, CA8, CACUL1, CAP1, CARS1, CBFB, CCDC66, CCPG1, CCS, CD164, CD81, CDC16, CDH12, CDK12, CDK19, CEP350, CHPT1, CLIP1, CLTC, CMC4, CMIP,
CNOT2, COA1, COLGALT2, COPA, COQ4, CORO2A, COXFA4, CPAP, CPQ, CREBBP, CREBRF, CREM, CRPPA, CSNK2A2, CST3, CTCF, CTDSPL, CTSD, CUX1, DARS1, DCAF16, DCAF7, DDB2, DENND4C, DGAT1,
DMXL2, DNA2, DNAH14, DNAJC1, DNAJC6, DOCK11, DPH6, DST, DYM, DYRK1A, EEF2, EEF2K, EFTUD2, EIF4E, ELF2, ELP2, ENDOD1, EPB41, EPC1, EPM2AIP1, ERAP1, ERC1, ERP29, ERV3-1, ESYT1,
ESYT2, ETV6, EXOC4, EXOC6B, EXT1, EYA3, FADS2, FAM53C, FANCL, FBXL17, FBXL20, FBXO34, FBXO42, FBXO7, FLNA, FOXK1, FRYL, FYN, GABRG3, GAPDH, GDE1, GDNF, GGA1, GGNBP2, GLCCI1,
GLG1, GNB1, GNGT1, GNS, GPCPD1, GPX2, GRB10, GRN, GSE1, GSK3B, GSTCD, GTF2F1, GYS1, H2AZ2, HBG1, HBG2, HELLS, HERC1, HERC2, HIPK2, HLCS, HNRNPD, IDH1, IFT56, IGF2R,
ILF3, IQGAP2, KANTR, KDM7A, KEL, KIF4A, KIFC3, KLHL22, KMT2C, KRT18, KRT19, LAMA5, LAMP1, LAMP2, LBR, LCOR, LDLR, LDLRAD3, LIN9, LMBR1, LMNA, LOC112694756, LPP, LRIF1, LRRC69,
LSM8, MACO1, MAP1B, MAP3K5, MAPK8, MAU2, MBNL1, MCM4, MDH2, MDM4, MGME1, MICU1, MKLN1, MKRN3, MLLT10, MOV10, MPHOSPH9, MPZ, MRPL13, MRPL52, MRPS18B, MRPS25, MSR1, MTDH, MTHFR,
MTR, MUSK, MXI1, NBAS, NCAPG, NCOA2, NCOR1, NDUFA10, NEBL, NFATC2, NFATC2IP, NFE2L2, NFIA, NIBAN1, NKTR, NOLC1, NPRL3, NR1H2, NR3C1, NSD1, NUCKS1, NUDT19, NUDT3, NUP62, NVL,
OAT, OGA, OLA1, ORAI2, OTUD5, P2RX1, PACS1, PAFAH1B2, PAPOLA, PARD6B, PBRM1, PCM1, PCNX4, PCSK6, PCYOX1, PDE3B, PDE4D, PDIA3, PDLIM5, PDS5A, PDXK, PDZD8, PGPEP1, PHACTR4, PHF12,
PHF20L1, PHF21A, PHGDH, PHIP, PHKB, PHLPP1, PHTF1, PI4KA, PIAS1, PIEZO1, PIKFYVE, PKM, PKNOX1, PLCB1, PLCL1, PLD3, PLEC, PLXDC2, PMEPA1, POFUT4, POLG2, POLK, POTEF, POU6F2, PPM1B,
PPM1E, PPM1H, PPP1R12B, PPP1R9B, PPP3CA, PPP6R3, PRDM2, PRKAA1, PRKAR2A, PRKCB, PRKCSH, PRKN, PSMA1, PSPC1, PTBP1, PTOV1, PTP4A2, PUM2, R3HDM2, RAB27A, RAB6A, RABGAP1L, RAP1A, RB1, RCSD1,
REV3L, RNASE1, RNASET2, RNF138, RNF157, RNF213, RNF24, RNF34, RNFT2, RPL12, RPL15, RPL27A, RPL28, RPL32, RPL38, RPLP0, RPLP1, RPLP2, RPS10, RPS11, RPS17, RPS18, RPS20, RPS3, RPS4X,
RPS6KC1, RPS8, RRP36, RSRP1, RTN3, RTN4, SATB2, SCAND3, SCCPDH, SCD, SCMH1, SEC24D, SEL1L3, SERPINB6, SERPINH1, SETDB1, SH3BGRL3, SHLD1, SHPRH, SIK3, SKA2, SKIC3, SLA2, SLC12A2, SLC1A4,
SLC25A13, SLC25A40, SLC30A9, SLC35F5, SLC38A2, SLC71A2, SLC7A1, SLC7A11, SLC7A5, SLMAP, SMAD6, SMC3, SMC6, SMG9, SMIM44, SMU1, SNX1, SOX5, SPG11, SPTBN1, SSR2, ST3GAL1, ST3GAL2, ST8SIA6, STAG2,
STAT5A, STAT5B, STAU2, STC2, STEAP1B, STIM1, STK17A, STK24, STX2, STX8, STXBP4, STXBP5, SUCLG2, SUPT6H, SYNGAP1, SYNJ2, TANC2, TARS1, TAX1BP1, TBC1D5, TBL1X, TBL2, TCAIM, TEC, TENT2,
TENT4B, TES, TGFB1, TLK1, TMC6, TMCO1, TMEM181, TMEM41A, TMEM63A, TMEM87A, TNFAIP8, TNFRSF1B, TNPO3, TNRC18, TNRC6B, TOR1AIP2, TPI1, TPR, TRAM1, TRAPPC11, TRIM33, TRIM37, TRIM4, TRIM56, TSC22D4,
TSEN2, TSG101, TSPAN5, TUBGCP3, TUG1, TXNIP, UBB, UBE2D2, UBE2E3, UBE2L3, UQCC1, UQCRH, UROS, USP25, USP3, USP32, USP4, USP54, VAMP2, VPS13B, VPS13D, VPS41, VWDE, WARS1, WDFY2,
WDR26, WDR44, WDR70, WNK4, WWOX, XBP1, XKR3, XPOT, XRN1, YARS1, ZBTB20, ZDHHC17, ZFAND3, ZFPM1, ZMYM4, ZNF106, ZNF148, ZNF251, ZNF292, ZNF43, ZNF431, ZNF721, ZRANB3

Down-regulated or lower (498):
CERS6, ATP11C, H4C8, SPATS2, DNAJC21, CRKL, COG5, SET, CDK7, PPP1R12A, RUFY2, POLR3G, KCTD20, CHST11, ACAP2, KCNQ5, SLC11A2, MED12, MTMR9, HOOK3, FBXO17, UBE2K, RYR1, CD55, CCT2,
RNASE3, PSMD14, XRCC5, DNAAF9, GFM1, SEMA3A, DFFA, RPL5, ETF1, GAB2, CASS4, SORCS1, ZZZ3, RPS5, SCN9A, VIRMA, ANK3, SRSF4, CD2AP, PPP2R5A, ATP6V1H, ZMPSTE24, DIAPH1, LIMK1, ZNF274,
AKAP8L, SCARB1, GRID1, RAB3GAP1, TBL1XR1, ARID2, NUSAP1, GOLGA4, FNDC3A, NFATC3, CTSH, NFYC, TRAP1, VMP1, WDR33, CRLF3, WDR43, URB1, RAI14, UBR2, XPO1, CAB39, CTDSPL2, ACBD3, ATXN10,
EIF3M, ZNF215, FHIT, MDN1, SLC25A21, KIF13A, P4HA1, SDHA, NUP214, LRBA, SCAI, ITCH, SDHB, IGF2BP2, ESRRB, COA7, ELL2, NSUN2, ODF2, MAPK14, APRT, UBAP2, METTL8, ZDHHC14, EDC3,
FLNC, RREB1, STIL, MLXIP, TSC22D2, TMEM41B, FXR1, SIPA1L3, EIF4G1, CSPP1, RNF216, TBC1D14, ZFPM2, NEK7, MRPL3, USP15, CTNNA1, TAC4, RBM17, CUL1, GATAD2A, PDE4DIP, PCED1B, CCDC91, PDSS2,
BUB1, PCSK7, RLF, TNPO2, LYRM4, RNF168, EIF2B3, HSP90AB1, ZBTB38, EIF4G3, UBN2, LRRC8B, TRIM24, MINDY2, EXT2, IPO7, ZFYVE28, SLC35F2, CDC73, CUL2, CHD4, AK2, GFPT1, PCDH9, NDUFS4,
EGLN1, NLK, GDI2, FANCA, ANXA2, MINDY3, PRAME, R3HDM1, HCFC1, PSMB2, PTER, SREK1, TNIK, FER, SLC25A17, PPIL2, SEC63, GTF2IRD1, TRA2A, KIDINS220, CHORDC1, TBCE, HSP90B1, TMEM120B, OSBPL9,
THRAP3, FAM117A, SLC6A6, DYNC1H1, ZBTB43, GAN, CPEB4, PTPRB, CFAP161, ESRRA, ARL15, ADGRB3, NAPG, NMT1, DDX50, TMEM165, CDK8, MAP2K1, STAU1, ZNF804A, KAZN, ZNF280B, CELF1, CCDC47, RAB5A,
RPF2, VDAC2, VCL, MRTFA, PTRH2, ZFR, TFDP1, PUM1, CEMIP2, ZCCHC8, NCR3LG1, MOB3B, PITPNB, WDR59, CEP152, PRRC2A, NDC1, ANP32B, GIPC1, DBN1, ERBIN, OGDH, AAK1, ZEB2, LRRC61,
TRPS1, FANCC, MTREX, B4GALT5, ATXN2, GNAQ, RNF38, PSME4, CAMKMT, SUPT3H, NGLY1, WASF2, DSTYK, WDTC1, PDIA5, RAP1B, KLHDC10, CDC42BPA, PICALM, THEM4, UBE2N, WAPL, AP3M1, FOXK2, RHOH,
PRKAR2B, MMAB, BCR, CXXC5, PLCD1, LSG1, TEAD1, ARHGAP12, UBAC2, TGFBR1, APPBP2, TXNL1, PPA1, ZFYVE9, SASH1, CDKAL1, SMARCC1, PRDX5, FLNB, SMC5, TAOK1, ARID3A, CCT4, PIBF1, MCPH1,
TMEM209, SEC24A, ZNF276, OSBPL8, KMT2A, SINHCAF, POLR3A, SZRD1, H2BC8, IPO11, EGLN3, MAN1A1, HPCAL1, ANKRD12, DIP2A, GATAD2B, THOC2, HOMER1, PBK, PEBP1, SLC2A3, NSD2, SEPTIN9, HSP90AA1, IQCB1,
FAF1, TTC27, SMAP2, ATAD5, ZYG11A, MBD4, FGF13, CYTH3, CCDC57, SMG6, CSTPP1, BAIAP2L1, ANK1, DDX10, HSPD1, ARHGAP18, ASH1L, MYO18B, PRRC2C, RSF1, PAN3, PKIB, MED13L, MACF1, GPBP1L1,
TFPI, ERCC6L2, NRDC, PRKAR1B, ANAPC5, GBE1, TMEM230, AHI1, TGFBR3, NMU, FNDC3B, PRPF40A, CLTCL1, GLYR1, TOP1, CHCHD3, LEPROT, RAP1GDS1, PUM3, SERPINA2, ZNF146, EPB41L2, SPIDR, CDC25C, POM121C,
PRKCA, NAP1L1, GMPR, HM13, ARHGAP15, YES1, ATG10, AFG2A, PPP2R5E, KIF14, ALDH18A1, SCG3, CELF2, UBE2E1, BICRAL, DDX56, FAM13A, EML4, TET3, ZC3HAV1, ATP11A, PIK3C2A, KIAA0319L, ABCC4, ARHGAP6,
RAB35, PARN, SOX6, AIG1, TRIM28, RHBDD2, SAMSN1, UBE3D, DPP8, RHAG, ASF1B, SRPK1, EXOC6, GMDS, ACTN4, COASY, BCOR, DCHS2, EIF1, MBOAT2, LIN28B, TAOK3, RRAS2, KIF5B, ECSIT,
SCAF4, PRKX, TANK, ST6GAL1, CCDC88A, PIGU, KNL1, STRBP, CTSC, FBXL13, FANCI, PEX14, SLC8B1, CALR, AFF1, SMARCA4, CBL, SMC4, YEATS2, SQLE, ANKRD17, GCN1, JAK2, TAF1D, SOS1,
TPST2, ADGRE5, ATAD3A, CNKSR3, RAPGEF1, UBE2G1, ALDH1A2, POLE2, MITF, CNOT1, NCAM2, H2BC11, PKN2, LIMS1, DENND5A, STRN, ENSA, RIPOR3, TASOR2, ABCA7, RBM6, MAPK1, GOLGB1, HS2ST1, ILRUN,
DNAJC2, MAML2, AP1G1, DNAJC9, QSER1, CPEB3, SCFD2, NFX1, RNF217, GRAMD1A, POT1, KIF2A, ZC3H4, CSNK1A1, SLC20A1, MROH1, PLEKHB2, MYO3B, ATP5MC3, TAF3, RAB11FIP1, OSBPL3, IDE, NUFIP2, MEF2C,
FBH1, NR6A1, TAF15, UGGT2, GTF2E2, ASPH, ZCCHC7, TFRC, SLC35D4, PHTF2, IMMP2L, APBA2, LIMD1, JARID2, BAZ1A, DNMT3B, ARHGAP21, JMJD1C, NAA35, UBE2R2, TTC17, QKI, PRPF38B
